Gene list: PDE1C KD human GSE46538 sample 2224
Species: Homo sapiens
Database: Enrichr library Gene Perturbations from GEO
Study: GSE46538
Set type: genes differentially expressed after knockdown, knockout, mutation or overexpression of the named gene
Resource: http://www.ncbi.nlm.nih.gov/geo/

Up-regulated or higher (221):
CERS4, ASAP3, C16orf89, LAMB3, HOGA1, H4C12, PCOLCE2, NDRG4, NDP, GMPR, JCHAIN, G0S2, SLC47A2, PLTP, TNFRSF1B, CPVL, HLA-DRB1, DYNLRB2, SERPINF1, SERPINI1, STYXL2, SYNDIG1, PLAAT4, SOD3, PLCD4,
IGFBP2, SPINK13, PSTPIP1, LAMA5, B3GALT4, SDSL, CHGB, GPR146, CTSLP8, INAFM1, FCRLB, ID1, HPSE, FABP3, ACOX2, HMOX1, SPARCL1, SLC25A45, ANKRD35, NDRG2, FAM131B, HSD11B1, GPD1L, CADM3, COMP,
OSR1, SCG2, KCNIP1, ADGRG1, HLA-DRB5, HPCAL1, PCSK1, TMT1B, RASA4CP, CTSH, CHCHD10, THEMIS2, TMEM100, RGN, PPFIA4, ATP6V1G2, CEND1, ANXA2R, TNXA, C10orf90, CHI3L2, ITGA7, DMKN, QPRT, CAVIN3,
SAT2, YPEL4, OLFML2B, CPZ, LRRN4CL, TMEM119, TMEM255A, TIMP4, KRTAP2-3, TAPBPL, MYL1, IDH1-AS1, GALNT12, FMOD, GPRC5A, MAFB, PTGDS, RAB26, ODAD3, IFI6, AGT, C1S, GAL3ST4, ACTMAP, CNTNAP1,
PHACTR3, HSD3B7, PAMR1, LINC00304, HLA-DRA, FMO4, LY6G5C, NEU1, APOM, ASTN1, FRAT2, ADA2, ANGPTL4, NIM1K, APOBEC3G, CFI, LRP1B, SNTA1, TPK1, BEX5, TMEM163, MATN2, TDO2, NFE2, ZBED5-AS1,
SQOR, AZGP1, IFI30, DHRS1, AMDHD1, PRRT3, H4C11, DEPP1, SPATA20, SELENOP, CPLX1, MPV17, PSG7, HPD, CTSL, IFFO1, GFPT2, FAM89A, ELN, GPNMB, RTN1, RFXANK, NACAD, DCHS1, PKIG,
CYTL1, AQP9, LAMTOR2, SLC7A8, SNHG9, IFITM1, FAM107A, ADAM33, CDH5, SLC27A3, SLC9A9, SELENBP1, ZNF436-AS1, COL4A4, CRIP1, RIT2, LAMP5, RASD2, RASD1, CHRNA9, CYP27A1, LOC100506941, SLC7A7, STAT6, RAMP1,
STARD5, P2RY6, FAM87A, UAP1L1, SBSN, HLA-DMA, RAI2, RNF112, MAN1C1, PCSK1N, PSG1, NYNRIN, ST8SIA5, APLN, CLIC2, TXNIP, SCUBE2, LOC100510356, CLU, RASA4, CELF6, MYL5, SPON2, APOE, STMN4,
CKB, CA11, RENBP, PLA2G5, CCDC102B, TP53INP2, TPPP3, LINC02381, MYBPH, MAPKAPK3, C1QTNF6, FOLR1, MAP3K12, ADIRF, TUBA4A, MDK, DPP4, NR1H3, CHI3L1, SERPING1, RUBCNL

Down-regulated or lower (379):
MEX3B, SASS6, PLEKHA1, LOC153577, HMMR, ANLN, BUB1B, KCNJ6, MORC3, BMP2, LOC100506699, TOP2A, LOC100288693, ZNF404, OXTR, USP1, DEPDC1, HS6ST2, WDHD1, CARD8-AS1, TPX2, CEBPG, ASPM, KCTD4, PRIM1,
SYNPO2L, RFK, HAS2, ZNF423, SOST, CENPL, FAM20B, DLEU2L, TSPAN13, ZNF562, OMD, SPAG5, TRMT13, DENND1A, TRIP13, PIBF1, DENND6A, MMP8, CXCL3, KIF3B, PCK2, NUAK1, LINC00664, ZWILCH, NDC80,
POLQ, RBM14-RBM4, HAUS3, THBS2, EIF3C, CCNE2, MGC24103, LINC00312, FOSB, CENPK, SLC6A15, SLC36A4, STIL, MTHFD2, CCNB1, SLC7A5, FBXO43, SNRNP48, VRK1, F3, PDE1C, MND1, PLK4, NCAPG, NADK2,
CDKN3, STK26, TRMT11, CDC6, NEK7, SPIN4, SSR3, PRC1, DIAPH3, PSAT1, NUSAP1, DSN1, GFPT1, CCL3, UHRF1, TNC, NDNF, HSPA4L, CSF2RB, H2AC6, TFPI2, LIG4, CKS2, OMG, AMIGO2,
NEIL3, LOC100134445, GMNN, KIF23, NUP35, MIR100HG, PLCB4, TRIM59, ZNF788P, SGCD, RO60, CEP57, MINAR1, NRIP1, NOX4, OTUD6B, DBF4, EXT1, CEP55, DPP6, CENPW, SHCBP1, INHBA, SEC14L1P1, P2RX5,
LMCD1, CCL2, TIMP3, LYSMD3, PCLAF, TMEM268, WBP1L, ANOS1, GGH, VEGFC, TACC3, PEG3, MATN3, EDN1, SGO2, PRPF39, OPCML, ATAD2, C4orf46, EMX2, SERTAD2, CENPU, DPY19L2P2, ELOVL7, RAP2C,
NXN, CDK1, WNT5A, HMGB3, RRM2, CENPE, GAS2L3, DUSP10, USP14, CDR2, MELK, RBBP8, DDIAS, VGLL3, CH25H, DEK, ATP1B1, VIM, CMSS1, CKAP2L, ADAMTS5, SHPRH, ZNF850, DACT1, LPAR4,
CENPF, TMF1, WDR76, MCM10, CDC7, GNAQ, DNAJC10, SGK1, SERPINB7, MIGA1, ZUP1, SMC4, RFC4, RPRM, GUCY1A2, MASTL, KLF5, CIP2A, LPGAT1, CXCL8, SMC2, SACK1D, MAD2L1, MKI67, RAP1GAP2,
CD274, SERTAD4, GCOM1, HJURP, KIF4A, IL15, LIMCH1, RACGAP1, DLGAP5, SKA1, CCNA2, PPP1R15B, IL6, LOC100131541, TMPO, FANCI, JAM2, RSPO3, LOC338620, PRR11, HMGN4, ZBED8, BRIP1, THAP9-AS1, E2F8,
ERRFI1, PAWR, RFLNB, CDC20, CCN2, HELLS, CCL20, SEPTIN11, ALCAM, SLC5A3, LINC00597, ARHGAP11A, BRI3BP, INTU, DTL, EOGT, FKBP14, RERG, MIR30C2, PLGRKT, ADAMTS1, CCDC50, ZNF85, PCDH20, DONSON,
C5orf34, POLE2, C5orf46, PLAG1, IL1B, CCDC91, TMTC1, ZNF823, LOC145474, CENPQ, PCDH19, F13A1, MMP13, B3GALT2, CUX1, RBM24, GPAM, TCERG1, PTGS2, ITGAV, NUF2, ENTPD4, NFE2L3, ALG9, CHSY3,
LOC101927204, MAMDC2, KIF18A, KIF14, KIF20A, KIF11, SHLD2, GRAMD2B, MIR181A2HG, BDNF, LOC100288675, NEDD1, ZFP69, ITGA6, HDHD2, PLGLA, BCAT1, BFAR, RUMY4, LOC101929122, SACS, LCOR, CXCL6, GINS1, TSPAN18,
TNFSF4, ADORA2B, EFNB2, HAPLN1, CENPA, ZNF805, EGR1, EZH2, ALDH1L2, HSPA13, FBXO5, TAF1D, SKA3, SEPTIN10, SERPINE1, LOC100506718, AURKA, LMNB1, ZNF430, LBR, GPX8, LOC100509683, TMEM87B, EGR3, TOX3,
NUDCD1, APOBEC3B, IL24, LOC100288092, MEOX1, DGKI, MEIS3P1, SNAPC1, CABLES2, CAMK4, CHSY1, RRP15, SLITRK1, BORA, PLK2, PRSS35, PBK, LOC100272216, IL11, CRLF3, GPR18, PLD5, ST6GAL2, SPC25, LINC00537,
ADAM1A, RAD51AP1, UBXN8, TTK, LRRN3, LOC100288507, BCL2A1, PSMD14, EPYC, TSIX, MMP1, ELAVL2, TENM2, DSEL, PMEPA1, TTC7B, FOXF1, NETO2, INHBE, DEPDC1B, CALD1, ZNF431, G2E3, BARD1, SLC26A2,
NXPE3, KIF15, ZNF367, BLM
